Influence Of REST Knock Down On Expression In HdhQ109 HD Mice GSE42107
Mus musculus, Enrichr library HDSigDB Mouse 2021

Study: GSE42107
Set type: gene signatures collected for Huntington's disease research
Resource: https://www.hdinhd.org/

Genes (148):
- Klhdc2 (kelch domain containing 2)
- Pcdh8 (protocadherin 8)
- Oxgr1 (oxoglutarate (alpha-ketoglutarate) receptor 1)
- Cope (coatomer protein complex, subunit epsilon)
- Sap18 (Sin3A-associated polypeptide 18)
- Tbccd1 (TBCC domain containing 1)
- Thop1 (thimet oligopeptidase 1)
- Trnau1ap (tRNA selenocysteine 1 associated protein 1)
- Psmd11 (proteasome (prosome, macropain) 26S subunit, non-ATPase, 11)
- Pdcl2 (phosducin-like 2)
- Fam161a (family with sequence similarity 161, member A)
- Ptp4a3 (protein tyrosine phosphatase 4a3)
- Nfic (nuclear factor I/C)
- Igsf3 (immunoglobulin superfamily, member 3)
- Ppp1r7 (protein phosphatase 1, regulatory subunit 7)
- Zfp36l2 (zinc finger protein 36, C3H type-like 2)
- Nsl1 (NSL1, MIS12 kinetochore complex component)
- Tubb2a (tubulin, beta 2A class IIA)
- Swsap1 (SWIM type zinc finger 7 associated protein 1)
- Lrrfip1 (leucine rich repeat (in FLII) interacting protein 1)
- Mlf2 (myeloid leukemia factor 2)
- Acvrl1 (activin A receptor, type II-like 1)
- Neu4 (sialidase 4)
- Nol7 (nucleolar protein 7)
- Ddrgk1 (DDRGK domain containing 1)
- Ap3b2 (adaptor-related protein complex 3, beta 2 subunit)
- Ranbp3l (RAN binding protein 3-like)
- Txndc15 (thioredoxin domain containing 15)
- Mdp1 (magnesium-dependent phosphatase 1)
- Lpar6 (lysophosphatidic acid receptor 6)
- Dct (dopachrome tautomerase)
- Hs3st3b1 (heparan sulfate (glucosamine) 3-O-sulfotransferase 3B1)
- Stxbp5l (syntaxin binding protein 5-like)
- Gak (cyclin G associated kinase)
- Dcun1d2 (defective in cullin neddylation 1 domain containing 2)
- Polr2c (polymerase (RNA) II (DNA directed) polypeptide C)
- Peli3 (pellino 3)
- Tmc1 (transmembrane channel-like gene family 1)
- Astn1 (astrotactin 1)
- Spib (Spi-B transcription factor (Spi-1/PU.1 related))
- Nrxn3 (neurexin III)
- Homer1 (homer scaffolding protein 1)
- Rpph1 (ribonuclease P RNA component H1)
- Eps8l1 (EPS8 signaling adaptor L1)
- Drd3 (dopamine receptor D3)
- Adcy8 (adenylate cyclase 8)
- Tirap (toll-interleukin 1 receptor (TIR) domain-containing adaptor protein)
- Kat2b (K(lysine) acetyltransferase 2B)
- Mageb4 (MAGE family member B4)
- Bckdk (branched chain ketoacid dehydrogenase kinase)
- Rcc2 (regulator of chromosome condensation 2)
- Gpr37l1 (G protein-coupled receptor 37-like 1)
- Vamp3 (vesicle-associated membrane protein 3)
- Rbbp8nl (RBBP8 N-terminal like)
- Adcy3 (adenylate cyclase 3)
- Erc1 (ELKS/RAB6-interacting/CAST family member 1)
- Pacsin3 (protein kinase C and casein kinase substrate in neurons 3)
- Dido1 (death inducer-obliterator 1)
- Amotl2 (angiomotin-like 2)
- Rap1b (RAS related protein 1b)
- Hlcs (holocarboxylase synthetase (biotin- [propriony-Coenzyme A-carboxylase (ATP-hydrolysing)] ligase))
- Kif22 (kinesin family member 22)
- Itm2a (integral membrane protein 2A)
- Pld5 (phospholipase D family member 5)
- Pigc (phosphatidylinositol glycan anchor biosynthesis, class C)
- Ushbp1 (USH1 protein network component harmonin binding protein 1)
- Tmem129 (transmembrane protein 129)
- Lrch1 (leucine-rich repeats and calponin homology (CH) domain containing 1)
- Zc3hav1 (zinc finger CCCH type, antiviral 1)
- Zmynd8 (zinc finger, MYND-type containing 8)
- Rab5a (RAB5A, member RAS oncogene family)
- Trim62 (tripartite motif-containing 62)
- Fam110a (family with sequence similarity 110, member A)
- Ap1s3 (adaptor-related protein complex AP-1, sigma 3)
- Bglap2 (bone gamma-carboxyglutamate protein 2)
- Slc25a3 (solute carrier family 25 (mitochondrial carrier, phosphate carrier), member 3)
- Wdr45 (WD repeat domain 45)
- Fbxo32 (F-box protein 32)
- Rab34 (RAB34, member RAS oncogene family)
- Sack1h (scaffolding CK1 anchoring protein H)
- Cramp1 (cramped chromatin regulator 1)
- Cd14 (CD14 antigen)
- Psmd8 (proteasome (prosome, macropain) 26S subunit, non-ATPase, 8)
- Foxd3 (forkhead box D3)
- Ksr2 (kinase suppressor of ras 2)
- Cdk6 (cyclin dependent kinase 6)
- Rragc (Ras-related GTP binding C)
- Atp7b (ATPase, copper transporting, beta polypeptide)
- Ccl28 (C-C motif chemokine ligand 28)
- Nemp2 (nuclear envelope integral membrane protein 2)
- Hes7 (hes family bHLH transcription factor 7)
- Uxt (ubiquitously expressed prefoldin like chaperone)
- Mta2 (metastasis-associated gene family, member 2)
- Sema3c (sema domain, immunoglobulin domain (Ig), short basic domain, secreted, (semaphorin) 3C)
- Helz (helicase with zinc finger domain)
- Dock4 (dedicator of cytokinesis 4)
- Prmt8 (protein arginine N-methyltransferase 8)
- Syngap1 (synaptic Ras GTPase activating protein 1 homolog (rat))
- Dedd2 (death effector domain-containing DNA binding protein 2)
- Snx13 (sorting nexin 13)
- Dnajc28 (DnaJ heat shock protein family (Hsp40) member C28)
- Pmaip1 (phorbol-12-myristate-13-acetate-induced protein 1)
- Svop (SV2 related protein)
- Rhoj (ras homolog family member J)
- Pick1 (protein interacting with C kinase 1)
- Lmna (lamin A)
- Glmn (glomulin, FKBP associated protein)
- Stat4 (signal transducer and activator of transcription 4)
- Borcs5 (BLOC-1 related complex subunit 5)
- Ddn (dendrin)
- Rpia (ribose 5-phosphate isomerase A)
- Ddx6 (DEAD-box helicase 6)
- Ptgdr2 (prostaglandin D2 receptor 2)
- Agxt (alanine-glyoxylate aminotransferase)
- Fignl1 (fidgetin-like 1)
- Myl12b (myosin, light chain 12B, regulatory)
- Olig1 (oligodendrocyte transcription factor 1)
- Xtbd1 (XRN2 binding domain containing 1)
- Kdm4a (lysine (K)-specific demethylase 4A)
- Hsd11b1 (hydroxysteroid 11-beta dehydrogenase 1)
- Eipr1 (EARP complex and GARP complex interacting protein 1)
- Mgarp (mitochondria localized glutamic acid rich protein)
- Ostm1 (osteopetrosis associated transmembrane protein 1)
- Tut7 (terminal uridylyl transferase 7)
- Ctbp2 (C-terminal binding protein 2)
- Esco1 (establishment of sister chromatid cohesion N-acetyltransferase 1)
- Fam234a (family with sequence similarity 234, member A)
- Cdkl2 (cyclin dependent kinase like 2)
- Vgll4 (vestigial like family member 4)
- Ldlrap1 (low density lipoprotein receptor adaptor protein 1)
- Hmx1 (H6 homeobox 1)
- Fbxo42 (F-box protein 42)
- Chtf8 (CTF8, chromosome transmission fidelity factor 8)
- Dlgap2 (DLG associated protein 2)
- Cdh18 (cadherin 18)
- Pi4k2b (phosphatidylinositol 4-kinase type 2 beta)
- Dppa4 (developmental pluripotency associated 4)
- Pcdha6 (protocadherin alpha 6)
- Dck (deoxycytidine kinase)
- Hmgcs2 (3-hydroxy-3-methylglutaryl-Coenzyme A synthase 2)
- Resf1 (retroelement silencing factor 1)
- Ess2 (ess-2 splicing factor)
- Crhr1 (corticotropin releasing hormone receptor 1)
- Prkag1 (protein kinase, AMP-activated, gamma 1 non-catalytic subunit)
- Deup1 (deuterosome assembly protein 1)
- Muc1 (mucin 1, transmembrane)
- Lrch2 (leucine-rich repeats and calponin homology (CH) domain containing 2)
- Slirp (SRA stem-loop interacting RNA binding protein)
